Organism: Homo sapiens
Source: Enrichr library LINCS L1000 Chem Pert
Set type: genes differentially expressed after treatment with a drug or compound
Resource: https://clue.io/

Up-regulated or higher (158):
ABHD2, ACSF2, ACTG1, ACTL7A, ADCYAP1, ADH5, ALDH3A1, AMZ2, ANK1, ANKRD12, ANP32A, APEH, APOE, ARHGAP19, ARHGEF3, ASRGL1, ATP5F1D, BMP7, BRD3OS, BSPRY, BTF3P11, CA4, CAPG, CAV2, CCDC144A,
CCL25, CD209, CD81, CDH3, CDHR1, CEP76, CEP97, CFAP68, CFH, CGGBP1, CLCNKB, CLN3, CNTNAP2, COL1A1, CPD, CPOX, CTF1, CXCL2, DDX31, DICER1, DLEC1, DNMT1, DPM2, DTL, EDA,
ENDOU, EP300, ERGIC3, ERLIN1, FAM171A1, FAM30A, FBXO24, FN1, FOXC2, FUT1, GAPDH, GNAT1, GTF3C2, HDAC6, HDGFL3, HFE, HSP90B1, HSPH1, IDS, IDUA, IGHM, IGHMBP2, IL16, IL17RC, IMPG1,
INO80B, INVS, IPPK, ITGA10, ITGA2B, ITPK1, ITPR2, JAK3, KAZALD1, KDM4A, KDM4B, KERA, KIAA0319, KLHL26, KLHL27, KRT4, KRT5, LDLRAP1, LILRB3, LIMK1, LINC00312, LOC145678, MACO1, MAPRE3, MELK,
MLEC, MLNR, MRPS12, NCK1, NFE2L1, NR0B1, NR0B2, NREP, NTRK2, OAT, OGT, PBX1, PCLAF, PCNA, PCSK2, PDE3B, PHGDH, PHKB, PID1, PLPBP, PLS1, PMEPA1, PMM2, PRPF4, PTK2B,
PTMA, PTPRJ, PWP1, RFC5, RNF34, RPAIN, SCCPDH, SH3BP5, SULT1E1, TADA3, TAF4, TAOK2, TAPBPL, TBC1D1, TCP10L, TCP11L1, TG, THY1, TJAP1, TJP3, TLE4, TMEM258, TNK2, TRAP1, TRPV6,
TXNRD1, UBE2C, UBR7, VAMP2, VAMP4, WASHC3, WASHC4, ZSCAN32

Down-regulated or lower (213):
NUS1P3 GUCY1A2 CEP135 ELOC BUB1 PPARD DICER1 CTTN LINC00574 HROB CSNK1G1 TSC22D3 REEP4 EIF5A ADGRB3 FDFT1 TIMM17B FBXW4P1 CDC14B ADCY3 ADO ACTL8 CTAG2 APC2 DHRS9
GRN AICDA ASB1 COPZ2 BLOC1S1 BIRC7 CYP2A7 BTN3A1 FAIM ST3GAL5 CRNN CRHR1 CCDC81 ATF7IP CTDSPL CA12 CTDSP1 API5 DHRS7B F7 DOT1L COCH SUGCT CPSF1 GABRG2
NKAPD1 CACNA1I CNOT8 CD84 MEF2C REX1BD PGAP4 GOLPH3 STAT5B CAPN3 HCG4 POP4 DAAM2 CPS1 KIFBP APC AP3D1 GFOD1 DUS2 RETREG2 COX5A GAB2 DUSP4 LDLRAD4 DKK3
COPB2 DCK ARHGAP28 CLEC7A CIAO3 XBP1 RPN1 GGA1 BCLAF1 FTSJ1 OXCT1 TIPARP DNAH3 DNAJC9 FLOT1 DAXX CTDP1 PSMD9 ADCY1 BIRC2 CNTLN AMPD2 CDC14A ATF4 CTDSP2
ACSBG1 TIMELESS RADX MIR9-1HG GTF2E2 ALDH6A1 PPP1R17 CMA1 APIP NUP133 DHX34 B4GALT7 RECK PIGB COPE RSRP1 DDX3X RPP38 C22orf31 LBR CPS1-IT1 HLA-DOA WASF3 AKT1 FLAD1
SATB1 MAPKAPK2 DFFB GPATCH8 DRAM1 ADM H2BC5 CAMK1G ANXA11 DEGS1 TMED10 SLC25A5 PIERCE1 CUL4A ALPL CTNND1 EPCAM GPLD1 NIBAN1 PUM2 FGA CDH2 CCDC93 CDC25A ADGRF5
CD8B CPNE6 GMNN ADCY2 ATP6V1D BABAM2 TSPAN3 GPR18 CXCR3 NOP14-AS1 DEK CCL18 CACNB1 ELAVL4 SNX6 FXR1 DHRS2 GRK3 GATA3 C14orf93 ADAMTS2 BCAT1 BCKDHB CHRNA4 CD86
ACAT1 ABCC3 ESRRA CENPE CDKN2D CISD1 FERMT2 ETV6 CALD1 RAC2 CNOT4 ARRB2 CCZ1 IDH3G CDK2 CYP20A1 SLC37A4 PLEKHJ1 PRKAR1B COL1A1 GUK1 PSMC4 PIP4K2B COQ8A HMGCS1
CD55 TGFBR2 PPAT CMAHP ESS2 ACKR4 CHD9 CYP1A1 DDR1 SPAG7 TP53BP1 ATP2A3 ACTR5

Gene set: CPC006 HA1E 24H-thiazolopyrimidine-40.0
